HDAC1
Homo sapiens, Harmonizome dataset CM4AI KOLF21J CRISPRi Gene Perturbation Atlas

histone deacetylase 1. Histone acetylation and deacetylation, catalyzed by multisubunit complexes, play a key role in the regulation of eukaryotic gene expression. The protein encoded by this gene belongs to the histone deacetylase/acuc/apha family and is a component of the histone deacetylase complex. It also interacts with retinoblastoma tumor-suppressor protein and this complex is a key element in the control of cell proliferation and differentiation. Together with metastasis-associated protein-2, it deacetylates p53 and modulates its effect on cell growth and apoptosis. [provided by RefSeq, Jul 2008] (NCBI Entrez Gene Database, 3065)

Set type: gene perturbation
Association: gene-gene perturbation associations by differential expression of gene A following perturbation of gene B
Measurement: gene expression by RNA-seq

Increased expression (226):
FAM153A, SDR9C7, SLC46A3, CD160, PCDHB7, NCF4, SLC25A41, PAX7, SLC15A5, ADH1A, SSTR5, MS4A4E, USP26, ACR, SLCO1B3, SRL, CFHR4, ZNF780A, MYO7B, LRRD1, CARD18, SLC5A8, SLC5A7, TAS2R1, ADAD1,
USP50, EDDM3A, CRH, WNT8B, SPINK13, SETSIP, NAA11, CRYGA, MMP20, RASSF9, GNAT3, CACNG1, MYCT1, FBLN7, ADGB, THRSP, POSTN, TRPV5, ADAMTSL5, F7, C3orf22, IMPG2, ACY3, LRTM3, TMOD4,
MCHR1, ALX4, MYH6, FMO3, PROC, SAG, FCMR, SMTNL1, OR8G5, VSIR, PLAAT4, COXFA4L2, CIMIP2C, TMEM238L, LHFPL7, H2AC1, CBY2, SPACDR, CABCOCO1, CCN5, VEGFD, ABO, GATA3, CD48, DAO,
BIK, MAGEB3, CLDN9, CFAP99, PRB4, PCDHA5, RS1, LBHD1, CBLN3, SLC45A2, PRDM7, IL16, GPR83, PABPC1L2A, IL7R, OOSP1, SAA4, CLDN22, PIWIL3, C1QL3, CD300E, SPACA4, PLGLB1, OR56A3, EDN3,
RSPH10B2, THTPA, CYP2C18, CLRN1, IL21R, JSRP1, ADAM2, AGAP2, ERICH4, CROCC2, PRRX1, TDRD10, SMYD1, CHRFAM7A, KRT13, APOH, PCDHGB2, TMEM132D, PLET1, CPA2, CTXN3, OR4D2, PLCD4, RGS8, MYH7B,
CCNI2, NYX, RASA4, PCDHAC2, PTPN22, EPHA10, CDH10, TRIM50, TRIM55, RANBP3L, EVPLL, TEKT1, EVI2A, IGF2, ZC3H11D, PPP1R27, OR51I2, TGM3, SLC22A9, FXYD3, IFNK, RERGL, ALLC, PATE2, ATP6V0D2,
THEMIS, TMEM86A, BTBD19, IRX5, PLGLB2, SGCG, ADGRF5, TXNDC2, AMIGO3, LAMP3, POTEI, CD8B, OR56B1, EBF2, CDH24, CSTPP1, ATP4A, MAML1, MEX3D, RPL35, FER, ZNF362, SFT2D3, HELQ, EIF4EBP2,
CD70, PPEF1, PEX12, PAG1, ZNF517, STARD5, ARL2, PMM2, GIPR, TRPM2, SLC1A1, MEI1, AVEN, SLC7A6OS, SSUH2, SERPINE3, POLR1F, LYPLA1, ZNF324B, HTR4, CA5A, NLRC4, GFRA1, KHNYN, MRPL46,
TMEM234, DNAAF2, ALG3, AFG1L, UNG, IST1, TAB3, COA5, ERCC3, PRRC2A, DNAH9, SIRT5, CA8, GNA11, KIAA1217, PAFAH1B3, TOR1AIP2, DZIP1, ANKRD31, PTGR2, AASDHPPT, METTL4, LGALS8, TEN1, SPAG7,
BCAR1

Decreased expression (119):
- INSYN1 (inhibitory synaptic factor 1)
- TNFAIP3 (TNF alpha induced protein 3)
- MOGAT3 (monoacylglycerol O-acyltransferase 3)
- F2 (coagulation factor II, thrombin)
- LRRC61 (leucine rich repeat containing 61)
- AVP (arginine vasopressin)
- OVCH1 (ovochymase 1)
- WNK4 (WNK lysine deficient protein kinase 4)
- LKAAEAR1 (LKAAEAR motif containing 1)
- ANGPTL7 (angiopoietin like 7)
- CBR3 (carbonyl reductase 3)
- MSANTD1 (Myb/SANT DNA binding domain containing 1)
- ACAN (aggrecan)
- FLI1 (Fli-1 proto-oncogene, ETS transcription factor)
- BCAS1 (brain enriched myelin associated protein 1)
- EPN3 (epsin 3)
- SYCP3 (synaptonemal complex protein 3)
- LTC4S (leukotriene C4 synthase)
- LIPT2-AS1 (LIPT2 antisense RNA 1)
- GGTA1 (glycoprotein alpha-galactosyltransferase 1 (inactive))
- ALDOB (aldolase, fructose-bisphosphate B)
- TBC1D3L (TBC1 domain family member 3L)
- SMPX (small muscle protein X-linked)
- SMTNL2 (smoothelin like 2)
- LEKR1 (leucine, glutamate and lysine rich 1)
- WNT9B (Wnt family member 9B)
- NPIPB7 (nuclear pore complex interacting protein family member B7)
- TACR2 (tachykinin receptor 2)
- OVOL1 (ovo like transcriptional repressor 1)
- ZNF575 (zinc finger protein 575)
- CXCL17 (C-X-C motif chemokine ligand 17)
- BBS5 (Bardet-Biedl syndrome 5)
- TNFRSF19 (TNF receptor superfamily member 19)
- PTPRN (protein tyrosine phosphatase receptor type N)
- ACKR4 (atypical chemokine receptor 4)
- DES (desmin)
- ACOX2 (acyl-CoA oxidase 2)
- HCLS1 (hematopoietic cell-specific Lyn substrate 1)
- GAB3 (GRB2 associated binding protein 3)
- ALDH3B1 (aldehyde dehydrogenase 3 family member B1)
- ITGA10 (integrin subunit alpha 10)
- CRYBA4 (crystallin beta A4)
- INCA1 (inhibitor of CDK, cyclin A1 interacting protein 1)
- INSL6 (insulin like 6)
- RSPH9 (radial spoke head component 9)
- BTG4 (BTG anti-proliferation factor 4)
- MYO3A (myosin IIIA)
- USP18 (ubiquitin specific peptidase 18)
- GABRQ (gamma-aminobutyric acid type A receptor subunit theta)
- CMTM7 (CKLF like MARVEL transmembrane domain containing 7)
- SRGAP2C (SLIT-ROBO Rho GTPase activating protein 2C)
- HDAC1 (histone deacetylase 1)
- DNAJC10 (DnaJ heat shock protein family (Hsp40) member C10)
- APP (amyloid beta precursor protein)
- LMBRD2 (LMBR1 domain containing 2)
- UPP1 (uridine phosphorylase 1)
- RNF20 (ring finger protein 20)
- DAAM2 (dishevelled associated activator of morphogenesis 2)
- DHX57 (DExH-box helicase 57)
- TPK1 (thiamin pyrophosphokinase 1)
- PPTC7 (protein phosphatase targeting COQ7)
- WASF1 (WASP family member 1)
- SPIN2B (spindlin family member 2B)
- PIK3R1 (phosphoinositide-3-kinase regulatory subunit 1)
- KLF7 (KLF transcription factor 7)
- SCAND3 (SCAN domain containing 3)
- RDH11 (retinol dehydrogenase 11)
- AKIRIN1 (akirin 1)
- RPP40 (ribonuclease P/MRP subunit p40)
- C4orf36 (chromosome 4 open reading frame 36)
- CCDC106 (coiled-coil domain containing 106)
- SAXO2 (stabilizer of axonemal microtubules 2)
- CALHM2 (calcium homeostasis modulator family member 2)
- SQSTM1 (sequestosome 1)
- ASB18 (ankyrin repeat and SOCS box containing 18)
- HEY2 (hes related family bHLH transcription factor with YRPW motif 2)
- FNDC5 (fibronectin type III domain containing 5)
- C17orf75 (chromosome 17 open reading frame 75)
- SUSD1 (sushi domain containing 1)
- RNF14 (ring finger protein 14)
- BUD31 (BUD31 spliceosome associated protein)
- DBF4 (DBF4-CDC7 kinase regulatory subunit)
- PKMYT1 (protein kinase, membrane associated tyrosine/threonine 1)
- MRPS14 (mitochondrial ribosomal protein S14)
- PARP16 (poly(ADP-ribose) polymerase family member 16)
- MYORG (myogenesis regulating glycosidase)
- TET3 (tet methylcytosine dioxygenase 3)
- NRBP2 (nuclear receptor binding protein 2)
- CLASRP (CLK4 associating serine/arginine rich protein)
- RAD54L2 (RAD54 like 2)
- INTS10 (integrator complex subunit 10)
- GRHL3 (grainyhead like transcription factor 3)
- RNF152 (ring finger protein 152)
- FRMD1 (FERM domain containing 1)
- FNBP1L (formin binding protein 1 like)
- HS2ST1 (heparan sulfate 2-O-sulfotransferase 1)
- SFN (stratifin)
- HSD17B3 (hydroxysteroid 17-beta dehydrogenase 3)
- PLEKHF2 (pleckstrin homology and FYVE domain containing 2)
- ZXDB (zinc finger X-linked duplicated B)
- RUBCN (rubicon autophagy regulator)
- ZSWIM6 (zinc finger SWIM-type containing 6)
- AGO3 (argonaute RISC catalytic component 3)
- FANCL (FA complementation group L)
- LDAH (lipid droplet associated hydrolase)
- USP54 (ubiquitin specific peptidase 54)
- SKIC8 (SKI8 subunit of superkiller complex)
- SF1 (splicing factor 1)
- UBAP2 (ubiquitin associated protein 2)
- ANKRD46 (ankyrin repeat domain 46)
- PASK (PAS domain containing serine/threonine kinase)
- SWT1 (SWT1 RNA endoribonuclease homolog)
- CCDC88C (coiled-coil and HOOK domain protein 88C)
- ZMYND11 (zinc finger MYND-type containing 11)
- PTPRZ1 (protein tyrosine phosphatase receptor type Z1)
- TNRC18 (trinucleotide repeat containing 18)
- FBXO2 (F-box protein 2)
- NNT (nicotinamide nucleotide transhydrogenase)
- SACM1L (SAC1 like phosphatidylinositide phosphatase)
